Gene set: Locuses With Increased DNA Methylation In Limbic Lobe Region Of HD Vs Control GSE72778
Species: Mus musculus
Database: Enrichr library HDSigDB Mouse 2021
Study: GSE72778
Set type: gene signatures collected for Huntington's disease research
Resource: https://www.hdinhd.org/

Genes (32):
- Adgrl3 (adhesion G protein-coupled receptor L3)
- Arl4a (ADP-ribosylation factor-like 4A)
- Cisd1 (CDGSH iron sulfur domain 1)
- Ddx24 (DEAD box helicase 24)
- Dll1 (delta like canonical Notch ligand 1)
- Dnajb9 (DnaJ heat shock protein family (Hsp40) member B9)
- Fam221a (family with sequence similarity 221, member A)
- Glod4 (glyoxalase domain containing 4)
- Higd1a (HIG1 domain family, member 1A)
- Ifi27l2b (interferon, alpha-inducible protein 27 like 2B)
- Ipmk (inositol polyphosphate multikinase)
- Klf16 (Kruppel-like transcription factor 16)
- Mgmt (O-6-methylguanine-DNA methyltransferase)
- Mpped1 (metallophosphoesterase domain containing 1)
- Mrm3 (mitochondrial rRNA methyltransferase 3)
- Npy (neuropeptide Y)
- Pde3b (phosphodiesterase 3B, cGMP-inhibited)
- Pggt1b (protein geranylgeranyltransferase type I, beta subunit)
- Pphln1 (periphilin 1)
- Ppp2cb (protein phosphatase 2 (formerly 2A), catalytic subunit, beta isoform)
- Psma1 (proteasome subunit alpha 1)
- Ptprn (protein tyrosine phosphatase receptor type N)
- Ptprn2 (protein tyrosine phosphatase receptor type N polypeptide 2)
- Rgs6 (regulator of G-protein signaling 6)
- Ribc2 (RIB43A domain with coiled-coils 2)
- Rpl37rt (ribosomal protein L37, retrotransposed)
- Rps19 (ribosomal protein S19)
- Smc1b (structural maintenance of chromosomes 1B)
- Sox12 (SRY (sex determining region Y)-box 12)
- Srp9 (signal recognition particle 9)
- Xk (X-linked Kx blood group antigen, Kell and VPS13A binding protein)
- Zcrb1 (zinc finger CCHC-type and RNA binding motif 1)
